Bisoprolol (hemifumarate)_LOX-IMVI
Homo sapiens, Harmonizome dataset Tahoe Therapeutics Tahoe 100M Perturbation Atlas

Bisoprolol (hemifumarate) perturbation in LOX-IMVI cell line (Tahoe Therapeutics)

Set type: drug perturbation
Association: gene-drug perturbation associations by differential expression of gene following drug perturbation
Measurement: gene expression by RNA-seq

Increased expression (100):
- VIM (vimentin)
- UGCG (UDP-glucose ceramide glucosyltransferase)
- GAPDH (glyceraldehyde-3-phosphate dehydrogenase)
- EEF2 (eukaryotic translation elongation factor 2)
- VCL (vinculin)
- PGK1 (phosphoglycerate kinase 1)
- CTSB (cathepsin B)
- PKM (pyruvate kinase M1/2)
- HSP90AB1 (heat shock protein 90 alpha family class B member 1)
- KLF7 (KLF transcription factor 7)
- TPT1 (tumor protein, translationally-controlled 1)
- SMAD3 (SMAD family member 3)
- EEF1A1 (eukaryotic translation elongation factor 1 alpha 1)
- CD44 (CD44 molecule (IN blood group))
- RTN4 (reticulon 4)
- NUP58 (nucleoporin 58)
- NAMPT (nicotinamide phosphoribosyltransferase)
- RPS23 (ribosomal protein S23)
- RPS25 (ribosomal protein S25)
- VGF (VGF nerve growth factor inducible)
- ITGB1 (integrin subunit beta 1)
- CTNNA1 (catenin alpha 1)
- FN1 (fibronectin 1)
- RPL4 (ribosomal protein L4)
- ERO1A (endoplasmic reticulum oxidoreductase 1 alpha)
- POTEF (POTE ankyrin domain family member F)
- LDHA (lactate dehydrogenase A)
- YWHAZ (tyrosine 3-monooxygenase/tryptophan 5-monooxygenase activation protein zeta)
- ADAM9 (ADAM metallopeptidase domain 9)
- TPM4 (tropomyosin 4)
- CALR (calreticulin)
- TMEM123 (transmembrane protein 123)
- AHNAK (AHNAK nucleoprotein)
- FNDC3B (fibronectin type III domain containing 3B)
- IL6ST (interleukin 6 cytokine family signal transducer)
- RPL7A (ribosomal protein L7a)
- HSPA8 (heat shock protein family A (Hsp70) member 8)
- UBC (ubiquitin C)
- ACTR3 (actin related protein 3)
- CDK17 (cyclin dependent kinase 17)
- ZFAND6 (zinc finger AN1-type containing 6)
- ANXA2 (annexin A2)
- ATP5F1B (ATP synthase F1 subunit beta)
- RPLP0 (ribosomal protein lateral stalk subunit P0)
- RLF (RLF zinc finger)
- ZNF292 (zinc finger protein 292)
- ACTN1 (actinin alpha 1)
- CTNNB1 (catenin beta 1)
- TNIP1 (TNFAIP3 interacting protein 1)
- FRMD6 (FERM domain containing 6)
- RPS24 (ribosomal protein S24)
- IGFBP3 (insulin like growth factor binding protein 3)
- CCN2 (cellular communication network factor 2)
- RPL36A (ribosomal protein L36a)
- SCD (stearoyl-CoA desaturase)
- ITGA3 (integrin subunit alpha 3)
- YTHDF3 (YTH N6-methyladenosine RNA binding protein F3)
- FLNA (filamin A)
- TFG (trafficking from ER to golgi regulator)
- BDNF (brain derived neurotrophic factor)
- PGAM4 (phosphoglycerate mutase family member 4)
- NUP153 (nucleoporin 153)
- AXL (AXL receptor tyrosine kinase)
- RPL35A (ribosomal protein L35a)
- MYH9 (myosin heavy chain 9)
- PSMD14 (proteasome 26S subunit, non-ATPase 14)
- ELL2 (elongation factor for RNA polymerase II 2)
- EIF4G2 (eukaryotic translation initiation factor 4 gamma 2)
- ADAM19 (ADAM metallopeptidase domain 19)
- VDAC1 (voltage dependent anion channel 1)
- MIER1 (MIER1 transcriptional regulator)
- RBM27 (RNA binding motif protein 27)
- NPC1 (NPC intracellular cholesterol transporter 1)
- PAWR (pro-apoptotic WT1 regulator)
- PDIA6 (protein disulfide isomerase family A member 6)
- QKI (QKI, KH domain containing RNA binding)
- HIF1A (hypoxia inducible factor 1 subunit alpha)
- MTF2 (metal response element binding transcription factor 2)
- PDIA3 (protein disulfide isomerase family A member 3)
- PTBP3 (polypyrimidine tract binding protein 3)
- RPS15 (ribosomal protein S15)
- WDR43 (WD repeat domain 43)
- NRP2 (neuropilin 2)
- HLA-E (major histocompatibility complex, class I, E)
- NEDD4L (NEDD4 like E3 ubiquitin protein ligase)
- EIF3M (eukaryotic translation initiation factor 3 subunit M)
- PPP1CB (protein phosphatase 1 catalytic subunit beta)
- PYROXD1 (pyridine nucleotide-disulphide oxidoreductase domain 1)
- TOP2A (DNA topoisomerase II alpha)
- MORF4L1 (mortality factor 4 like 1)
- CCT8 (chaperonin containing TCP1 subunit 8)
- RASA2 (RAS p21 protein activator 2)
- SOD2 (superoxide dismutase 2)
- HILPDA (hypoxia inducible lipid droplet associated)
- MIDEAS (mitotic deacetylase associated SANT domain protein)
- TAPBP (TAP binding protein)
- MYC (MYC proto-oncogene, bHLH transcription factor)
- SENP6 (SUMO specific peptidase 6)
- FOXJ3 (forkhead box J3)
- TUBA1B (tubulin alpha 1b)

Decreased expression (100):
EFNA5, DTNA, EXT1, PRKG1, SLC8A1, ADAMTS6, PHACTR1, ASPH, TMSB10, LSAMP, PBX3, GPC6, NALF1, FTL, MT2A, RUNX1, TRIO, KCNMA1, KCNQ5, SDCCAG8, TEAD1, PTK2, NTM, PTPRG, CDH13,
YBX3, KIAA1549L, PRKCE, LIMCH1, SAMD4A, RPS6, RPS19, RPL23, SAMD3, PLEKHA5, SUPT3H, HDAC9, RPS3, DST, ABL2, FMNL2, RPL37A, TLE4, ZCCHC7, ZNF804A, RPL36, PTPRD, NAV1, RPL17-C18orf32, RPL26,
MAPKAP1, ZEB1, MSR1, USP34, LPP, KDM4C, ASCC3, NAP1L1, RIGI, UBE2E2, TTC3, DOCK4, NABP1, HMGA2, RPLP1, EGR1, SRGAP1, ITPR2, CRIM1, TMPRSS15, RPL13A, NDRG1, ASAP1, KTN1, IGF2BP2,
ZNF638, SPATS2L, DSCAM, SSH2, RBMS3, NF1, ANK3, ERC1, SOS1, DGKI, AEBP2, KIAA1217, PTCHD4, PRELID2, GOLGA4, LUC7L3, ZSWIM6, RPL12, MYO10, BRIP1, ACTG1, RPTOR, MGAT5, MARCHF4, RPS2
